Organism: Mus musculus
Source: Enrichr library RNAseq Automatic GEO Signatures Mouse
Set type: genes differentially expressed between conditions of a GEO RNA-seq study

Up-regulated or higher (250):
Serpinb2, Stfa2l1, Pik3ap1, Dnttip2, Vcp, Notch2, Dkc1, Kri1, Olfm4, Pira2, Gnl3, Ppa1, Diaph1, L1cam, Srgn, Osbpl8, C3, Sh2d3c, Klf6, Nucleolin, Slc6a6, Adam8, Btg1, Thbs1, Spn,
Ptk2b, Ngp, Ccl3, Glrx, Ccl4, Ell2, Srp72, Eif4g1, Zwint, Tuba1b, Plaur, Slc39a6, Nsun2, Niban1, Capzb, Cd177, Sec24c, Atp11a, Tlr13, Cd80, Plec, Cdkn1a, Npm1, BC100530, Noc2l,
Ppid, Prr13, Actr3, Actb, Cd33, F10, Myo1d, Odc1, Msn, Polr1a, Glipr1, Sf3b3, Stfa3, Ncf1, Sqstm1, Plin2, Ddx5, Avil, Cct8, Stap1, Lcp1, Slc7a11, Flna, App, Tfrc,
Peak1, Litaf, Jund, Slc39a14, Actr2, Pwp1, Cdk18, Il1rn, Eif4a-ps4, Ddx18, Nop56, Trp53bp1, Fmnl1, Pirb, Ccl6, Furin, Pla2g4a, Aimp2, G6pdx, Eif3c, Slfn1, Utp20, Gusb, Adpgk, Clptm1l,
Anxa3, Sirpa, Gart, Por, Lilrb4b, S100a11, Hspd1, S100a8, Lyz2, Bhlhe40, Mcu, Tor4a, Gm8355, Nol6, Lgals3, Syncrip, Wnk1, Copb1, Ddx21, Dok2, Clec4e, Rapgef2, Ftsj3, Ccl9, Eif3b,
Csta2, Myh9, Dnaja1, Hcls1, Gmip, Ap3d1, Asph, Tyrobp, Cap1, Ddb1, Cd9, Anxa7, Laptm5, Mmp9, Col4a1, Hcar2, Stfa1, Pram1, Alcam, Slc23a2, Eif4a1, Srm, Rrp12, Ctsd, Hyou1,
Hsp90aa1, Anxa2, Neurl3, Serpinb10, Hspa5, Itgb2l, Cd300lf, Capg, Rasgrp4, Cotl1, Acap1, Nop2, Mybbp1a, Son, Eprs1, Slain2, Syne1, Actg1, Txndc9, Cfp, Itgam, Heatr1, Trpv2, Pa2g4, Stfa2,
Jun, Ier5, Cd24a, BC117090, Smyd5, Gabarap, Psd4, Nifk, Adam15, Atp5mc1, Vasp, Acp3, Iqgap1, Usp22, Plek, Ctsl, Cstdc4, Spp1, Clec4d, Fxyd5, P4hb, Slpi, Cd300ld, Padi4, Ccng1,
Pde1b, Prmt2ip, Alox5, Lrrc59, Gls, Rasa2, Hspa8, S100a9, Pfn1, Kmt2a, Set, RP24-560O24.2, Lcn2, Srp54b, Apobr, Slc2a3, Coro1a, Retnlg, Dusp16, Dhx9, Tuba1a, Csta3, Cd63, Atf5, Stk10,
Mllt3, Ccr1, Wdr43, Nop14, Ptprc, Tuba1c, Rsl1d1, Cd14, Ptbp1, Gnl2, Lrp12, Metrnl, Dab2, Anxa5, Lgals1, Abhd5, Lilrb4a, Tubb4b, Msrb1, Pcdh7, Cdh17, Trib1, S100a6, Smox, Tuba4a

Down-regulated or lower (250):
1600014C10Rik, Abca7, Adgre5, Adipor2, Agps, Agtrap, Akr1a1, Anapc5, Ankrd28, Arhgap19, Arhgef3, Asf1b, Asnsd1, Atp1a3, Rad54l, Aurkb, Birc5, C2cd5, Cbx5, Cbx6, Ccna2, Ccng2, Ccni, Cd47, Cdc45,
Cdc6, Cdca3, Cdk19, Cdk2, Cdt1, Cebpa, Cebpg, Cep85, Cerk, Chd9, Cldn15, Clec12a, Cln6, Cox7a2l, Csgalnact2, Ctdsp2, Ctsg, Ctss, Cyp51, Dapp1, Dars1, Dbf4, Dck, Ddit3, Cit,
Dnmt1, Dtl, Dusp7, Dut, E2f2, E2f7, E2f8, Eef2, Egln3, Egr1, Lbp, Eif4b, Elane, Elovl6, Erbin, Etv6, Ezh2, Fads1, Fads2, Fbxo5, Fdps, Foxm1, Gatm, Glra3, Gm15500,
Gm2a, Gpr141, Gpt2, Gpx1, H1f0, H2az2, Hat1, Haus5, Haus6, Hjurp, Hmgn2-ps, Hnrnpa1, Hp, Hpse, Idh1, Idh2, Ier2, Ifngr1, Ifrd1, Ighm, Irf8, Itga1, Itgb5, Ivd, Ivns1abp,
Kif11, Kif15, Kit, Klhl24, Kntc1, Lmnb2, Lmo4, Lrrc40, Ly6e, Macroh2a1, Mcm3, Mcm4, Mcm6, Mcm7, Mettl9, Mgst1, Mis18a, Mis18bp1, Mpo, Mpst, Mt2, Mtus1, Myb, Nasp, Ncapd2,
Ncapg, Ncapg2, Ncaph2, Ndc80, Neil3, Nek7, Nemp1, Nfe2, Nherf1, Npc2, Nr2c2, Nsd2, Nt5dc2, Nup210, Ogfrl1, Olr1, Pabpc1, Paics, Parp8, Pck2, Pclaf, Pcna, Pdcd4, Pde6d, Pecam1,
Phb2, Pias1, Pim1, Pimreg, Plac8, Pld4, Plppr3, Plxnb2, Poc1a, Pole, Rpa2, Polr2m, Pou2f2, Ppp1cb, Ppp1cc, Ppp2ca, Prc1, Prtn3, Psmb8, Ptbp3, Ptp4a2, Racgap1, Rad51ap1, Ramp1, Rasa3,
Rbbp4, Rbbp8, Rdx, Rfc4, Rassf4, Rnpep, Rpl10a-ps1, Rpl22l1, Rpl3, Rpl34, Rpl5, Rplp0, Rps18, Rps3, Rps6ka5, Rpsa, Rrm2, Runx3, Scarb1, Scd1, Scd2, Sell, Serinc3, Serpinf1, Sfpq,
Slc12a6, Gda, Slc25a36, Slc25a51, Slc30a1, Slc48a1, Smc2, Acat2, Sod1, Sort1, Sp3, Srebf1, Ssx2ip, St8sia4, Stard4, Stmn1, Stom, Svip, Tbc1d31, Tfdp2, Ticrr, Tifab, Timeless, Tk1, Tmed3,
Tmpo, Tmx4, Tnfaip2, Tnfaip8, Top2a, Topbp1, Tpcn1, Tpd52, Tpm4, Trim37, Ttc7, Ttc9c, Txnip, Tyms, Ube2s, Ucp2, Uhrf1, Usp1, Vat1, Vps26c, Wac, Wdr76, Rad51, Zfp422, Zkscan17

Gene list: O-Methylpyridoxine Omp Treated Leukemic GSE139892 1
Study: GSE139892
